AF-80-QK39_0.01uM
Homo sapiens, Harmonizome dataset NIBR DRUG-seq U2OS MoA Box Gene Expression Profiles

Dose=0.01uM, Diphenidol, Muscarinic M3 Receptor Ligands;Muscarinic M4 Receptor Ligands;Muscarinic M1 Receptor Ligands targeting CHRM1, CHRM3, CHRM4 (Novartis, 3055)

Link: https://pubchem.ncbi.nlm.nih.gov/compound/3055
Set type: drug perturbation
Association: gene-drug perturbation associations by differential expression of gene following drug perturbation
Measurement: gene expression by RNA-seq

Increased expression (36):
- APRT (adenine phosphoribosyltransferase)
- COX5B (cytochrome c oxidase subunit 5B)
- MCM4 (minichromosome maintenance complex component 4)
- NDUFA11 (NADH:ubiquinone oxidoreductase subunit A11)
- NDUFB11 (NADH:ubiquinone oxidoreductase subunit B11)
- FAU (FAU ubiquitin like and ribosomal protein S30 fusion)
- RPLP2 (ribosomal protein lateral stalk subunit P2)
- COX4I1 (cytochrome c oxidase subunit 4I1)
- LGALS1 (galectin 1)
- S100A6 (S100 calcium binding protein A6)
- SSR4 (signal sequence receptor subunit 4)
- RPS9 (ribosomal protein S9)
- GSTP1 (glutathione S-transferase pi 1)
- CDC20 (cell division cycle 20)
- UBB (ubiquitin B)
- RPL18A (ribosomal protein L18a)
- RPL15 (ribosomal protein L15)
- CIAO2B (cytosolic iron-sulfur assembly component 2B)
- NAA38 (N-alpha-acetyltransferase 38, NatC auxiliary subunit)
- S100A9 (S100 calcium binding protein A9)
- PHPT1 (phosphohistidine phosphatase 1)
- PSMB3 (proteasome 20S subunit beta 3)
- MT1E (metallothionein 1E)
- UBC (ubiquitin C)
- UQCR10 (ubiquinol-cytochrome c reductase, complex III subunit X)
- COX6B1 (cytochrome c oxidase subunit 6B1)
- BLVRB (biliverdin reductase B)
- RPSA (ribosomal protein SA)
- NDUFB9 (NADH:ubiquinone oxidoreductase subunit B9)
- RPL28 (ribosomal protein L28)
- RPA3 (replication protein A3)
- RPS15A (ribosomal protein S15a)
- MYL12B (myosin light chain 12B)
- S100A11 (S100 calcium binding protein A11)
- MZT2B (mitotic spindle organizing protein 2B)
- PSMB6 (proteasome 20S subunit beta 6)

Decreased expression (6):
HNRNPA2B1, MCM3, CAMSAP2, CTNNA1, RANBP9, ACTN1
